Prmt6 OE mouse GSE27685 sample 1424
Mus musculus, Enrichr library Gene Perturbations from GEO

Study: GSE27685
Set type: genes differentially expressed after knockdown, knockout, mutation or overexpression of the named gene
Resource: http://www.ncbi.nlm.nih.gov/geo/

Up-regulated or higher (445):
5031439G07Rik, Abracl, Accsl, Acot9, Acp3, Acta1, Acta2, Actc1, Adam9, Adamts5, Ahnak, Aif1l, Akt1, Amot, Amotl1, Amotl2, Ankrd1, Ano10, Antxr2, Anxa1, Anxa2, Anxa3, Anxa4, Anxa5, Ap1s1,
App, Arhgap8, Arhgdib, Arhgef28, Arl4c, Arpc5, Atf3, Atp11a, Atxn1, Axl, B2m, Bgn, Bhlhe40, Bin1, Bmp1, Bmp2, Bmp4, Bmp8b, Cald1, Camk2d, Capg, Capn2, Capn6, Capns1, Card10,
Carhsp1, Casp8, Cav1, Cav2, Cavin1, Cavin3, Ccdc68, Ccdc80, Ccn1, Ccn4, Cd24a, Cd44, Cd47, Cd63, Cdcp1, Cdh2, Cdkn1a, Cdkn2a, Cdkn2b, Chst11, Chst12, Chst14, Cited2, Clcn5, Cldn4,
Cldn6, Clic1, Cltb, Clu, Cmtm3, Cnn1, Cnn2, Col12a1, Col1a1, Col1a2, Col4a1, Col4a2, Col8a1, Cpe, Creb3, Crim1, Csf1, Csrp1, Cstb, Ctla2a, Ctsc, Cubn, Cxcl10, Cxcl16, D130062J21Rik,
Dab2, Dbn1, Dio3, Dpysl2, Dsc2, Dsp, Dusp1, Dusp10, Dusp14, Dusp22, Dusp4, Dusp5, Dusp9, Dynlt3, Dysf, Edn1, Eeig2, Efemp2, Efna5, Egfr, Ehd2, Elovl1, Emp1, Emp3, Endod1,
Nbl1, Ephx2, Errfi1, Esd, Ets1, Etv6, F2r, F3, Fam114a1, Farp1, Fermt2, Fez2, Fhl1, Fhl2, Fkbp10, Flnb, Flnc, Flrt3, Flt1, Fn1, Fndc3b, Fosl2, Furin, Fxyd6, Gadd45g,
Glipr2, Gpat3, Gpc4, Gpr50, Gprc5a, Gpx8, Gskip, Gsn, Gsto1, Gtsf1l, Gzmd, Hacd4, Hand1, Hbegf, Hck, Hdac7, Hmga2, Hspb2, Hspb8, Htr1d, Ier3, Ier5, Iffo2, Ifi30, Igf1r,
Igf2, Igfbp4, Igfbp5, Igfbp6, Igfbp7, Igsf11, Il10rb, Il24, Inhba, Irs1, Itga3, Itga5, Itgav, Itgb5, Itpkb, Itpripl2, Jak2, Jun, Kdelr3, Kif5c, Kirrel1, Klf6, Krt18, Krt19, Krt20,
Krt7, Krt8, Lad1, Lamc2, Lats2, Lce1c, Lce1h, Ldlrad4, Lefty2, Lgals1, Lgals3, Lgi1, LHFP, Lhfpl2, Lipg, Litaf, Lmna, Lox, Loxl2, Lpp, Lrp10, Lrrc41, Lrrc8c, Lsp1, Ltbp1,
Lxn, Lyn, Mafk, Mal, Map6, Marcks, Mbnl3, Mfhas1, Mid2, Mmd, Mmp14, Mogat2, Morrbid, Msn, Msrb3, Msx2, Myadm, Myo1c, Myof, Ncam1, Ncs1, Ndn, Nefm, Nek6, Nfil3,
Ngf, Niban2, Nid1, Nnat, Nox4, Nrep, Nrk, Nrp1, Nt5e, Nuak1, Ociad2, Osbpl5, Osmr, P3h4, Pakap, Palld, Pard6b, Parva, Pcdh18, Pcdh7, Pcolce, Pde10a, Pdgfb, Pdgfc, Pdlim2,
Pdlim7, Pea15a, Perp, Phlda1, Phldb2, Pkdcc, Pkp2, Pla2g7, Plac1, Plat, Platr8, Plaur, Plcxd2, Plekha2, Plekhb2, Plekhg3, Plekhh1, Plekho1, Plet1, Plin2, Plpp2, Pmepa1, Ppbp, Ppfibp1, Ppp1r18,
Prag1, Prnd, Prnp, Prss23, Prss8, Ptges, Ptgs2, Ptpmt1, Pvr, Pxdc1, Pxdn, Pmp22, Qsox1, Rab11fip5, Rab15, Ralb, Rassf1, Rbms1, Rbp1, Rcn2, Rcn3, Rdh10, Reep5, Rell1, Rflnb,
Rhob, Rhoc, Rhou, Rigi, Rnf11, Rnf128, Rnh1, Robo2, Rpl39l, Rras, Rras2, Runx1, S100a10, S100a11, S100a6, Samd4, Samd5, Sat1, Sccpdh, Scd1, Scd2, Scel, Sdc2, Selenon, Sema3c,
Septin4, Septin9, Serpinb6a, Serpinb9, Serpinb9b, Serpine1, Serpinh1, Setd7, Sfn, Sfxn3, Sgce, Shisa4, Shisa5, Slc25a24, Slc35g2, Slc38a1, Slc39a8, Slco2a1, Smim3, Snx24, Snx30, Snx33, Sox11, Sox4, Sparc,
Specc1, Sprr1a, Sprr2a1, Sprr2a2, Spsb1, Srgn, Stard13, Suox, T, Tacstd2, Tagln, Tagln2, Tax1bp3, Tbx20, Tcaf1, Tceal9, Tcim, Tcl1, Tead4, Tes, Tgfb1i1, Tgfb2, Tgfbi, Tgm2, Thbs1,
Timp1, Timp2, Timp3, Tinagl1, Tle5, Tmbim1, Tmcc3, Tmem37, Tmprss11f, Tmsb4x, Tnc, Tnfaip3, Tnfrsf12a, Tnfrsf23, Tnfsf9, Tns4, Tpm1, Tpm2, Tpm4, Tspan2, Tspan9, Tubb6, Tuft1, Ube2h, Ube2j1,
Unc5b, Ust, Utrn, Vamp8, Vat1, Vcl, Vgf, Vgll3, Vgll4, Vim, Vnn1, Vopp1, Wdr1, Wls, Wnt4, Wnt7b, Zeb2, Zfand3, Zswim8, Zyx

Down-regulated or lower (155):
Mir106b, Gm10404, Mir380, Mup6, Spopfm2, Ak4, Gm4971, Pten, Fkbp6, Insm1, Ift70b, Inpp5d, Alyreffm4, Hormad1, Cd80, Mir154, Mdm4, Mir300, Pramel17, Mir301b, Neto2, Glrx2, Has2, Tdpoz7, Pramel19,
Cyyr1, Usp44, Gm13043, Or7g21, Spesp1, Pim2, Sp110, Eif1a, Pnma5, Calcr, Mir411, Rdh1, Adgrl3, Apol7b, Eif1ad15, Tcstv5a, Msantd5f10, Man2b1, Alyreffm9, C330024D21Rik, H19, Mir363, Prmt8, Mir541, Spdye4b,
Igdcc4, Scarna8, Gabra1, Lncenc1, Duxbl1, Sord, Cpb2, Gm8221, Tdpoz1, BC147527, Rian, Robo1, Gask1b, Tdpoz2, Prkch, Galnt6, Rev1, Nat8f2, Synm, Krtap4-9, Mir370, Usp17lc, Pramel39-ps, Enpp3, Speer8-ps1,
Or5k1b, Mmp25, Mir302d, Jag2, Mir329, Usp26, Tdpoz3, Zscan4b, Cdh9, Trim36, Plekhg1, Rb1, Nfam1, Mir675, Inpp4b, Ca4, BC080695, Naf1, Mir302c, Lonrf3, Srgap2, Zswim5, Ccl3, Gm1995, Usp17lb,
Gfra1, Tcstv2c, Mir487b, Mrgpra9, Eif1ad7, Parp12, Mir543, Gm16367, Chrm3, 4930515G13Rik, Neurod1, Mir381, Pramel48, Mir367, Mir377, Pisd-ps3, Tcstv1a, Ubtfl1, Mir410, Cemip2, Or6c5c, Pramel50, Mir382, Kdm7a, Mir539,
Sfi1, Frmd5, Fbxo15, Zfy1, Gm11545, Rimklb, Ighv1-53, Zfp229, Folr2, Tek, Cnpy1, BB287469, Eif1ad6, Rbbp6, Eif1ad4, Serinc5, Mir679, Ankrd22, Wdr35, C77370, Meg3, Krtap4-8, Tmem92, Or8b35, Zfp52,
Tdpoz8, Usp17la, Mir302a, Eif4a3l1, Tcstv3
